CPC006 SKM1 6H-peitc-10.0
Homo sapiens, Enrichr library LINCS L1000 Chem Pert

Set type: genes differentially expressed after treatment with a drug or compound
Resource: https://clue.io/

Up-regulated or higher (98):
- AASS (aminoadipate-semialdehyde synthase)
- ACOX1 (acyl-CoA oxidase 1)
- ADAM11 (ADAM metallopeptidase domain 11)
- AKAP9 (A-kinase anchoring protein 9)
- AKR1C2 (aldo-keto reductase family 1 member C2)
- ALDH18A1 (aldehyde dehydrogenase 18 family member A1)
- ALDOB (aldolase, fructose-bisphosphate B)
- AMZ2 (archaelysin family metallopeptidase 2)
- ANKRD12 (ankyrin repeat domain 12)
- ANP32E (acidic nuclear phosphoprotein 32 family member E)
- APOE (apolipoprotein E)
- ARFIP2 (ARF interacting protein 2)
- ATN1 (atrophin 1)
- ATP6V1E1 (ATPase H+ transporting V1 subunit E1)
- ATRX (ATRX chromatin remodeler)
- B3GALT1 (beta-1,3-galactosyltransferase 1)
- BATF (basic leucine zipper ATF-like transcription factor)
- BFSP2 (beaded filament structural protein 2)
- BTF3P11 (basic transcription factor 3 pseudogene 11)
- C5 (complement C5)
- CA4 (carbonic anhydrase 4)
- CACFD1 (calcium channel flower domain containing 1)
- CAPRIN1 (cell cycle associated protein 1)
- CASKIN2 (CASK interacting protein 2)
- CCDC85B (coiled-coil domain containing 85B)
- CCL17 (C-C motif chemokine ligand 17)
- CD81 (CD81 molecule)
- CDHR1 (cadherin related family member 1)
- CEP170 (centrosomal protein 170)
- CEP97 (centrosomal protein 97)
- CLDN7 (claudin 7)
- CLEC11A (C-type lectin domain containing 11A)
- CLEC16A (C-type lectin domain containing 16A)
- CLN3 (CLN3 lysosomal/endosomal transmembrane protein, battenin)
- COPZ2 (coat protein complex I subunit zeta 2)
- CTDP1 (CTD phosphatase 1)
- CTRB2 (chymotrypsinogen B2)
- CXCR1 (C-X-C motif chemokine receptor 1)
- DDX18 (DEAD-box helicase 18)
- DDX28 (DEAD-box helicase 28)
- DICER1 (dicer 1, ribonuclease III)
- DKK3 (dickkopf Wnt signaling pathway inhibitor 3)
- DSG2 (desmoglein 2)
- DTL (denticleless E3 ubiquitin protein ligase adapter)
- EAPP (E2F associated phosphoprotein)
- ELK4 (ETS transcription factor ELK4)
- EMILIN1 (elastin microfibril interfacer 1)
- EP300 (EP300 lysine acetyltransferase)
- ERLIN1 (ER lipid raft associated 1)
- FAM234B (family with sequence similarity 234 member B)
- FER (FER tyrosine kinase)
- FPGS (folylpolyglutamate synthase)
- GET3 (guided entry of tail-anchored proteins factor 3, ATPase)
- GMFB (glia maturation factor beta)
- GP2 (glycoprotein 2)
- GP9 (glycoprotein IX platelet)
- GPC1 (glypican 1)
- GRK6 (G protein-coupled receptor kinase 6)
- H2AZ2 (H2A.Z variant histone 2)
- HADHA (hydroxyacyl-CoA dehydrogenase trifunctional multienzyme complex subunit alpha)
- HCG4B (HLA complex group 4B)
- HNRNPA3 (heterogeneous nuclear ribonucleoprotein A3)
- HSP90B1 (heat shock protein 90 beta family member 1)
- HSPH1 (heat shock protein family H (Hsp110) member 1)
- HTR5A (5-hydroxytryptamine receptor 5A)
- HUS1 (HUS1 checkpoint clamp component)
- IGHM (immunoglobulin heavy constant mu)
- INVS (inversin)
- IQGAP1 (IQ motif containing GTPase activating protein 1)
- ITPR2 (inositol 1,4,5-trisphosphate receptor type 2)
- KXD1 (KxDL motif containing 1)
- MAN2B1 (mannosidase alpha class 2B member 1)
- MELK (maternal embryonic leucine zipper kinase)
- MIS18A (MIS18 kinetochore protein A)
- MTCL1 (microtubule crosslinking factor 1)
- MVB12B (multivesicular body subunit 12B)
- NEMP1 (nuclear envelope integral membrane protein 1)
- NOP14-AS1 (NOP14 antisense RNA 1)
- NSUN6 (NOP2/Sun RNA methyltransferase 6)
- PGRMC1 (progesterone receptor membrane component 1)
- PHGDH (phosphoglycerate dehydrogenase)
- PLK1 (polo like kinase 1)
- PLXDC1 (plexin domain containing 1)
- PMAIP1 (phorbol-12-myristate-13-acetate-induced protein 1)
- PRNP (prion protein (Kanno blood group))
- PTK2B (protein tyrosine kinase 2 beta)
- RITA1 (RBPJ interacting and tubulin associated 1)
- RNF34 (ring finger protein 34)
- RNH1 (ribonuclease/angiogenin inhibitor 1)
- SLC19A4P (solute carrier family 19 member 4, pseudogene)
- SMC1A (structural maintenance of chromosomes 1A)
- STIMATE (STIM activating enhancer)
- SYNGR3 (synaptogyrin 3)
- TEX41 (testis expressed 41)
- ZNF821 (zinc finger protein 821)
- ZNF83 (zinc finger protein 83)
- ZNF91 (zinc finger protein 91)
- ZSCAN32 (zinc finger and SCAN domain containing 32)

Down-regulated or lower (62):
- AFM (afamin)
- APOBR (apolipoprotein B receptor)
- ARPC2 (actin related protein 2/3 complex subunit 2)
- ASAP3 (ArfGAP with SH3 domain, ankyrin repeat and PH domain 3)
- ATP2B1 (ATPase plasma membrane Ca2+ transporting 1)
- B4GALT4 (beta-1,4-galactosyltransferase 4)
- BAHCC1 (BAH domain and coiled-coil containing 1)
- BBS7 (Bardet-Biedl syndrome 7)
- BCL2 (BCL2 apoptosis regulator)
- BEX4 (brain expressed X-linked 4)
- CCDC33 (coiled-coil domain containing 33)
- CCDC81 (coiled-coil domain containing 81)
- CD8B (CD8 subunit beta)
- CDC14B (cell division cycle 14B)
- CLEC1B (C-type lectin domain family 1 member B)
- CNOT3 (CCR4-NOT transcription complex subunit 3)
- CUL5 (cullin 5)
- CYP2A7 (cytochrome P450 family 2 subfamily A member 7)
- CYP3A43 (cytochrome P450 family 3 subfamily A member 43)
- DCP1A (decapping mRNA 1A)
- DCUN1D4 (defective in cullin neddylation 1 domain containing 4)
- EFCAB11 (EF-hand calcium binding domain 11)
- EIF1AX (eukaryotic translation initiation factor 1A X-linked)
- EPAS1 (endothelial PAS domain protein 1)
- EYA2 (EYA transcriptional coactivator and phosphatase 2)
- FGA (fibrinogen alpha chain)
- FOXA2 (forkhead box A2)
- GATA3 (GATA binding protein 3)
- H2BC8 (H2B clustered histone 8)
- HEATR1 (HEAT repeat containing 1)
- HESX1 (HESX homeobox 1)
- IL13RA1 (interleukin 13 receptor subunit alpha 1)
- IL1R1 (interleukin 1 receptor type 1)
- IQGAP1 (IQ motif containing GTPase activating protein 1)
- KAT7 (lysine acetyltransferase 7)
- KCNAB1 (potassium voltage-gated channel subfamily A regulatory beta subunit 1)
- KCNF1 (potassium voltage-gated channel modifier subfamily F member 1)
- KCNJ12 (potassium inwardly rectifying channel subfamily J member 12)
- KIAA0319L (KIAA0319 like)
- LDAH (lipid droplet associated hydrolase)
- LHCGR (luteinizing hormone/choriogonadotropin receptor)
- LMO4 (LIM domain only 4)
- MSX1 (msh homeobox 1)
- NR3C1 (nuclear receptor subfamily 3 group C member 1)
- PAIP1 (poly(A) binding protein interacting protein 1)
- PPP1R7 (protein phosphatase 1 regulatory subunit 7)
- PRY (PTPN13 like Y-linked)
- SPEN (spen family transcriptional repressor)
- ST6GAL1 (ST6 beta-galactoside alpha-2,6-sialyltransferase 1)
- TRPM3 (transient receptor potential cation channel subfamily M member 3)
- YWHAE (tyrosine 3-monooxygenase/tryptophan 5-monooxygenase activation protein epsilon)
- ZNF329 (zinc finger protein 329)
- ZNF79 (zinc finger protein 79)
- ZNF839 (zinc finger protein 839)
- ZNHIT2 (zinc finger HIT-type containing 2)
- ZNHIT3 (zinc finger HIT-type containing 3)
- ZNHIT6 (zinc finger HIT-type containing 6)
- ZPBP (zona pellucida binding protein)
- ZSCAN12 (zinc finger and SCAN domain containing 12)
- ZSCAN16 (zinc finger and SCAN domain containing 16)
- ZYX (zyxin)
- ZZEF1 (zinc finger ZZ-type and EF-hand domain containing 1)
